# SYDE2

Organism: Homo sapiens
Source: Harmonizome dataset CM4AI KOLF21J CRISPRi Gene Perturbation Atlas
Set type: gene perturbation
Association: gene-gene perturbation associations by differential expression of gene A following perturbation of gene B
Measurement: gene expression by RNA-seq

synapse defective 1, Rho GTPase, homolog 2 (C. elegans).  (NCBI Entrez Gene Database, 84144)

Increased expression (250):
IRF5, SRMS, UCN, SLC5A9, SACK1C, GPR55, SLC26A1, CTRC, SCN2B, SERPINA12, SPINK6, NDST4, KLRC1, COL20A1, SLC6A19, CLDN2, PCDHA8, IL15RA, IL12RB1, NKX3-1, OR2A25, ERAS, FRMD7, FAM3D, HNF4A,
GJA3, FOXA2, DPEP2, SPINT3, C11orf87, UBE2U, NRROS, TRPV6, SFTPB, NOTUM, RGPD3, CD68, CX3CR1, LGI3, OOEP, NUGGC, GYPB, TM4SF20, PCDHGB3, C8orf48, TMEM191B, OR2AG1, LRRC53, DSG3, PAX2,
CSMD3, SULT1A4, CEP295NL, TMEM121, LOC124901449, AJM1, DNAAF8, DERPC, STYXL2, CLDN14, HTRA4, FRG2C, SPRR2F, SLC2A7, APOBEC3G, LMNTD2, DYNLT4, DIPK1C, H3C3, COXFA4L3, CIMIP2B, CIMAP1A, PRR20G, LITAFD, NOTCH2NLB,
C17orf113, LOC124902436, ZNF593OS, CFAP97D2, MINDY4B, IFIT1B, SMPX, VCX3B, PGA3, UTS2, ATP2B3, HSPB6, SLC45A2, ZNF575, CATSPER3, ANXA13, CALCA, C3orf80, OR2D3, PLEK2, OR10AG1, ADRB3, BDKRB1, MYPN, FCMR,
SPATA25, HNRNPCL1, CSAG1, MROH5, PTK2B, LTF, ROPN1, CLIP4, PATE2, CLEC1A, GAB4, CH25H, BRDT, CST1, ZDHHC11B, THTPA, NOX1, MKRN3, PCDHGA2, GLYATL3, IL17REL, EPO, POU3F2, ACKR2, FZD1,
IGFALS, ACSM4, PRSS51, PLEKHS1, APOF, PCDHGB4, MUC13, DHH, LHX5, AKR7A3, PSG3, C22orf31, OR52N1, CFP, CFI, ART1, SLC36A3, ITGAM, NOBOX, LY9, THBD, SIAH3, ANKRD20A1, IGF2, KLK9,
UTS2B, ITGA10, NTN5, VAV1, PRSS33, CHST5, HBZ, TAS2R46, KIF12, ASCL3, DCST1, PNOC, CD33, OR5A1, FAM81B, CTRB2, SPAG6, PRR22, TMC2, CPLX4, PRDM16, ATOH8, SLC37A2, B3GNT6, ANXA1,
CD8A, GLT6D1, APOL6, CLCNKB, PADI4, TGM4, GRAP2, FOXP2, TRMT9B, SRRM5, HRC, JRKL, LOXL4, ATRIP, MTMR3, CSDE1, SLC39A1, LMBR1L, MRPS15, FCHSD1, GIPC2, LMO3, GINS2, DTWD2, ZNF606,
RPAP1, MAX, ZNF821, YRDC, SLIT3, C6orf52, PRDM1, SLC38A1, WDR1, SCN7A, ZBTB26, MAGIX, BCL2L12, TMEM132D, CD81, RSPH14, ELAPOR2, ZNF780B, CASQ1, PANK2, PIK3R4, ZNF836, PSMD7, RFT1, LRRC3B,
UHRF1, USP8, GANAB, SOCS7, DRG2, SCML2, GPI, DYNLL2, ZNF133, DNAJC8, ACSS3, SPINT1, CMKLR2, ETAA1, AFG2A, UBE2G1, SLFN5, ANKFY1, INSYN1, CRMP1, RNF10, MEI1, COL8A2, COL9A2, PRSS50

Decreased expression (129):
- ADAMTSL4-AS2 (ADAMTSL4 antisense RNA 2)
- PCDHGA12 (protocadherin gamma subfamily A, 12)
- CHTF8 (chromosome transmission fidelity factor 8)
- ZC2HC1B (zinc finger C2HC-type containing 1B)
- FBLN7 (fibulin 7)
- LRRC38 (leucine rich repeat containing 38)
- OR13A1 (olfactory receptor family 13 subfamily A member 1)
- SERPIND1 (serpin family D member 1)
- RPA4 (replication protein A4)
- NACAD (NAC alpha domain containing)
- EBF3 (EBF transcription factor 3)
- AMIGO2 (adhesion molecule with Ig like domain 2)
- KCNS1 (potassium voltage-gated channel modifier subfamily S member 1)
- BHLHE40 (basic helix-loop-helix family member e40)
- MUC6 (mucin 6, oligomeric mucus/gel-forming (gene/pseudogene))
- ALOX15 (arachidonate 15-lipoxygenase)
- PHF12 (PHD finger protein 12)
- FIMP1 (fertilization-influencing membrane protein 1)
- FMO1 (flavin containing dimethylaniline monoxygenase 1)
- GCSAM (germinal center associated signaling and motility)
- NOXA1 (NADPH oxidase activator 1)
- TLR7 (toll like receptor 7)
- IRF4 (interferon regulatory factor 4)
- PCDHB12 (protocadherin beta 12)
- TLE6 (TLE family member 6, subcortical maternal complex member)
- TMEM229A (transmembrane protein 229A)
- C19orf73 (chromosome 19 open reading frame 73)
- SLC5A2 (solute carrier family 5 member 2)
- HSPA1L (heat shock protein family A (Hsp70) member 1 like)
- LIME1 (Lck interacting transmembrane adaptor 1)
- EPHA10 (EPH receptor A10)
- CCDC27 (coiled-coil domain containing 27)
- CFAP47 (cilia and flagella associated protein 47)
- P2RX5 (purinergic receptor P2X 5)
- ADGRD1 (adhesion G protein-coupled receptor D1)
- KDM4D (lysine demethylase 4D)
- TSPAN19 (tetraspanin 19)
- PHOX2A (paired like homeobox 2A)
- KRT222 (keratin 222)
- CPAP (centrosome assembly and centriole elongation protein)
- CEND1 (cell cycle exit and neuronal differentiation 1)
- ZBTB7A (zinc finger and BTB domain containing 7A)
- TRIM3 (tripartite motif containing 3)
- CYP3A5 (cytochrome P450 family 3 subfamily A member 5)
- SMAD9 (SMAD family member 9)
- TMEM67 (transmembrane protein 67)
- HIPK3 (homeodomain interacting protein kinase 3)
- GRIN3A (glutamate ionotropic receptor NMDA type subunit 3A)
- APBB2 (amyloid beta precursor protein binding family B member 2)
- DAAM1 (dishevelled associated activator of morphogenesis 1)
- RPGRIP1 (RPGR interacting protein 1)
- SLC22A1 (solute carrier family 22 member 1)
- LTBR (lymphotoxin beta receptor)
- MICOS10 (mitochondrial contact site and cristae organizing system subunit 10)
- HCN3 (hyperpolarization activated cyclic nucleotide gated potassium channel 3)
- CRLF3 (cytokine receptor like factor 3)
- C22orf23 (chromosome 22 open reading frame 23)
- G0S2 (G0/G1 switch 2)
- HOMER3 (homer scaffold protein 3)
- IL4R (interleukin 4 receptor)
- OSBPL7 (oxysterol binding protein like 7)
- FHL2 (four and a half LIM domains 2)
- LRRN1 (leucine rich repeat neuronal 1)
- PRKN (parkin RBR E3 ubiquitin protein ligase)
- AFTPH (aftiphilin)
- LEF1 (lymphoid enhancer binding factor 1)
- TINCR (TINCR ubiquitin domain containing)
- RHOV (ras homolog family member V)
- PRCD (photoreceptor disc component)
- RBM33 (RNA binding motif protein 33)
- TENT2 (terminal nucleotidyltransferase 2)
- HEXIM1 (HEXIM P-TEFb complex subunit 1)
- SEC24B (SEC24 homolog B, COPII component)
- GTF2H4 (general transcription factor IIH subunit 4)
- ADPRH (ADP-ribosylarginine hydrolase)
- TRABD (TraB domain containing)
- CRABP2 (cellular retinoic acid binding protein 2)
- TCP1 (t-complex 1)
- ARHGAP42 (Rho GTPase activating protein 42)
- CNPY4 (canopy FGF signaling regulator 4)
- POC5 (POC5 centriolar protein)
- LIN7B (lin-7 cell polarity scaffold B)
- PPM1D (protein phosphatase, Mg2+/Mn2+ dependent 1D)
- SHMT2 (serine hydroxymethyltransferase 2)
- SYTL2 (synaptotagmin like 2)
- SYF2 (SYF2 pre-mRNA splicing factor)
- TEX11 (testis expressed 11)
- UAP1L1 (UDP-N-acetylglucosamine pyrophosphorylase 1 like 1)
- MKRN2OS (MKRN2 opposite strand)
- RAB6A (RAB6A, member RAS oncogene family)
- SECISBP2L (SECIS binding protein 2 like)
- ENOX1 (ecto-NOX disulfide-thiol exchanger 1)
- TASP1 (taspase 1)
- SYDE2 (synapse defective Rho GTPase homolog 2)
- C19orf47 (chromosome 19 open reading frame 47)
- RNF144B (ring finger protein 144B)
- CHN2 (chimerin 2)
- ADAM22 (ADAM metallopeptidase domain 22)
- FKBP10 (FKBP prolyl isomerase 10)
- NXT2 (nuclear transport factor 2 like export factor 2)
- ANKRD23 (ankyrin repeat domain 23)
- SOX2 (SRY-box transcription factor 2)
- ZFYVE19 (zinc finger FYVE-type containing 19)
- HERC5 (HECT and RLD domain containing E3 ubiquitin protein ligase 5)
- CRYZL1 (crystallin zeta like 1)
- SNUPN (snurportin 1)
- MON1A (MON1 vesicular trafficking associated A)
- CCBE1 (collagen and calcium binding EGF domains 1)
- S100A13 (S100 calcium binding protein A13)
- CCDC158 (coiled-coil domain containing 158)
- TRIR (telomerase RNA component interacting RNase)
- NCBP2 (nuclear cap binding protein subunit 2)
- C17orf58 (chromosome 17 open reading frame 58)
- PSPC1 (paraspeckle component 1)
- HLTF (helicase like transcription factor)
- WTIP (WT1 interacting protein)
- FOXP1 (forkhead box P1)
- DYRK2 (dual specificity tyrosine phosphorylation regulated kinase 2)
- AEBP1 (AE binding protein 1)
- GABRA5 (gamma-aminobutyric acid type A receptor subunit alpha5)
- SCAMP5 (secretory carrier membrane protein 5)
- RAB9A (RAB9A, member RAS oncogene family)
- PPP1R12A (protein phosphatase 1 regulatory subunit 12A)
- URGCP (upregulator of cell proliferation)
- RHBDD3 (rhomboid domain containing 3)
- PTPRJ (protein tyrosine phosphatase receptor type J)
- ANKRD9 (ankyrin repeat domain 9)
- AP3S1 (adaptor related protein complex 3 subunit sigma 1)
- SGCB (sarcoglycan beta)
